Set: CPC014 SKB 24H-t3205-10.0
Species: Homo sapiens
Database: Enrichr library LINCS L1000 Chem Pert
Set type: genes differentially expressed after treatment with a drug or compound
Resource: https://clue.io/

Up-regulated or higher (27):
- ABHD2 (abhydrolase domain containing 2, acylglycerol lipase)
- ADD3 (adducin 3)
- AKR1C1 (aldo-keto reductase family 1 member C1)
- AKT1 (AKT serine/threonine kinase 1)
- APBB2 (amyloid beta precursor protein binding family B member 2)
- APEH (acylaminoacyl-peptide hydrolase)
- ATG13 (autophagy related 13)
- ATP13A1 (ATPase 13A1)
- BAZ2A (bromodomain adjacent to zinc finger domain 2A)
- BEX4 (brain expressed X-linked 4)
- C1orf56 (chromosome 1 open reading frame 56)
- CD3E (CD3 epsilon subunit of T-cell receptor complex)
- DCAF11 (DDB1 and CUL4 associated factor 11)
- FASTKD1 (FASTK mitochondrial RNA regulator 1)
- IDUA (alpha-L-iduronidase)
- IFNGR1 (interferon gamma receptor 1)
- IL13RA1 (interleukin 13 receptor subunit alpha 1)
- NPAS1 (neuronal PAS domain protein 1)
- NUDT21 (nudix hydrolase 21)
- PKLR (pyruvate kinase L/R)
- REEP4 (receptor accessory protein 4)
- ULK2 (unc-51 like autophagy activating kinase 2)
- WNT7A (Wnt family member 7A)
- WSB2 (WD repeat and SOCS box containing 2)
- XBP1 (X-box binding protein 1)
- ZNF83 (zinc finger protein 83)
- ZNF862 (zinc finger protein 862)

Down-regulated or lower (10):
MAP3K12 NUP188 LHCGR ATP6V0A1 ZNF813 ITCH GNA11 GJB3 LMF2 CD58
